Rucaparib (phosphate)_CFPAC-1
Homo sapiens, Harmonizome dataset Tahoe Therapeutics Tahoe 100M Perturbation Atlas

Rucaparib (phosphate) perturbation in CFPAC-1 cell line (Tahoe Therapeutics)

Set type: drug perturbation
Association: gene-drug perturbation associations by differential expression of gene following drug perturbation
Measurement: gene expression by RNA-seq

Increased expression (100):
NAMPT, ERO1A, SPTBN1, TMSB4X, ITGB1, HIF1A, HSP90B1, TSC22D2, AHNAK, ANXA2, MT2A, MT1X, ELL2, SPAG9, HSP90AB1, RBM39, OGA, FAM13A, AKAP12, SMAD3, APP, UBC, FHIP1A, KMT2E, RBPJ,
CD2AP, TOP1, SLC5A3, CCNL1, PABPC1, HSPA5, FTH1, HLA-A, KLF6, MYH9, NPM1, RTN4, ADAM9, CTNND1, KDM3A, PTPN14, ARRDC3, CANX, FNDC3B, NDRG1, SLC2A1, HLA-C, HPCAL1, MYOF, HELZ,
ABI1, PLAU, PTMA, CXCL8, LOC112694756, ZNF292, RAB1A, PTPN12, NUP58, NPEPPS, YTHDC1, PTTG1IP, MCTP1, HOOK2, DHX15, CCNY, CDC73, RLF, RAB8B, EREG, SEMA4B, FXR1, EEF1A1, MARCHF6, USP3,
YBX1, GPRC5A, HUWE1, ANXA1, PJA2, DSCAM, NEK7, TFG, OSBPL9, NPTN, WAC, UBE2D3, ACTG1, PPP1CB, HLA-E, PRRC2C, TRIO, STRN3, BTAF1, PDIA4, PFKFB3, PPP1R15A, ANKRD11, SUCO, UGCG

Decreased expression (100):
IGFBP3, IFI27, TMSB10, CP, F3, MAML2, KRT19, IFI6, PKM, LAMA4, ZSWIM6, PITPNC1, EGR1, CD55, LAMC2, SERPINA1, ISG15, APOL1, MMP7, AGAP1, LCN2, HLA-B, B2M, ITGA6, RAD51B,
NCKAP5, PCDH7, POTEF, PDE4D, GBE1, HMGA2, EGFR, MRPS6, TPM4, HMGA1, ZFP36L1, TBC1D22A, CNRIP1, RASAL2, DHRS9, EFNA5, CDK6, MX2, S100A11, RPS29, DTNA, S100A6, KYNU, GRB10, CEACAM6,
SACK1A, PRKCA, PLAT, CATSPERB, TAPBP, RCOR1, RPS19, S100A10, SERPINB1, EXT1, TCN1, CEMIP, IFITM1, CAMK1D, SLC6A14, HDAC9, TMC5, ARHGEF38, ZMYND8, NRG3, RSAD2, SLC12A2, EIF2AK2, IFITM3, BRIP1,
SAMD9, ITGB3, IFIT3, S100P, HERC4, LIMCH1, IFIT2, ATXN1, ENO2, GOLGB1, CMIP, RANBP17, PPDPF, DNAH11, SLCO4A1, ANXA4, GLIS3, ITGB4, ST8SIA6, TINAGL1, DST, MDK, SIPA1L3, MAML3, PHLDA1
